Down-regulated Genes In Cerebellum Of Dox Treated FRDAkd Vs WT Mice At 16 Wk GSE98790
Mus musculus, Enrichr library HDSigDB Mouse 2021

Study: GSE98790
Set type: gene signatures collected for Huntington's disease research
Resource: https://www.hdinhd.org/

Genes (28):
Xbp1, Snx4, Tnc, Adgrl3, Slc25a15, Fam76a, Bpnt2, Coa5, Fam234a, Ulk2, Igfbp5, Dpp3, Lypd6, Laptm5, Cyb5r3, Rarb, Mkks, Pfkl, Fxn, Rab31, Abhd5, Dcaf7, Tpp2, Cpsf4l, Fmod,
Lrp11, Ccdc117, Mreg
